Gene set: A549 S-RUXOLITINIB 10UM 24H
Species: Homo sapiens
Database: Enrichr library Sciplex Drug Perturbation Signatures 2025
Set type: genes differentially expressed after treatment with a drug or compound
Resource: https://jaspar.elixir.no/

Up-regulated or higher (500):
MRPS34 RPS6 EPHX1 RAI14 ALDH1A1 RPLP2 EIF2B2 ATG9A NPDC1 FUCA2 TESC RPL35 AKR1B10 RPH3AL RPL39L SETX VPS25 RPS3 KPNB1 PRELID1 CELF1 PPP3CA CYP24A1 KRT81 SDC1
EMC10 TLN1 H1-10 EEF1A1 ITPRID2 REPS1 PPP1CA GOLM1 DDX3X HNRNPLL ITGB1 CAPNS1 DICER1 ZNF331 EXOC6B NCOR1 RSF1 PERP BICD1 AKAP10 ZFHX3 S100A11 RSL24D1 CDR2 CUL3
PHF14 NUP160 ST3GAL5 SLC23A1 CD151 MUSK DIDO1 HM13 CALM1 RSU1 ZMYM4 B4GALT1 SCARA5 RPL6 METTL15 UTRN SLC7A11 CEP290 WDR82 GDE1 ITPK1 NDUFS8 SLC38A12 HELZ OSBPL3
ALDH3A2 RETREG3 PLD3 CYP20A1 LMAN2 PRPF8 BORCS5 PRP4K ATP2B1 HADHA AKR1C1 BAZ1B RPL19 EGLN1 HPRT1 OGDH PRDX4 INF2 TNRC18 RPS2 KDELR1 JUP MYDGF GORASP2 ZNHIT1
RIN2 GFUS PDCD5 ACTG1 CAPZB PKM PTBP1 FAM107B PRKCA LOC112694756 IRS2 PRAG1 PON2 NAGLU AOPEP TUBA1B LYPLA1 GOLGA2 USP40 SRGAP2C UQCRQ TMX1 ATG10 OSBPL10 LAMTOR4
SARAF SEC62 MCM8 CARMIL1 ATM CLDN2 SYNGR2 PTRH2 TKT CHMP2A SSR1 OCIAD1 FAU TM7SF3 IQGAP1 RPN1 COX8A IP6K2 OST4 CEMIP CYP2S1 SUGP2 TMEM120B FADS2 VIM
PDK4 YBX3 EXOC4 CCDC93 MMADHC DDOST NUCKS1 CLASP1 WASF2 SLC71A2 SLC35A4 MLLT10 TEP1 SYT1 RPL30 REEP4 YIPF5 CD164 SHROOM3 TOMM7 NRCAM AK1 RNF145 EEF2 FXYD6-FXYD2
MDM2 TM4SF1 TMED2 KDM5A TACC1 NIPSNAP1 HNRNPU EFCAB14 MTDH CD59 STT3B TMED9 FGD4 DNAJB14 NHSL1 EIF4A1 ZKSCAN1 SCD MAML2 PALS1 TGFB1 MACROH2A1 MRPL20 ETFA APRT
PHB1 ITGA3 PDHX RPS5 EIF2AK4 VOPP1 RPL18 RPS29 ACTN4 CEP350 HS2ST1 CALR UPF2 PLXNB2 UNC45A KRT8 RORA RPS27L CORO1B NUMA1 CD81 FMNL2 CKAP4 HPS3 RPL31
EMC7 MORC4 PTPRM SLC25A5 ATP1B1 NME1 PROC PTPN1 CMTM6 SFT2D2 PRRC2C PCYOX1 HNRNPA2B1 HDGF ADGRE5 ARPC2 ADIPOR2 GNS HIF1A PRCC DCAF7 SETBP1 TCAIM SOCS6 BCAS1
EPRS1 NEDD9 IQGAP2 TMSB10 SETD2 RCCD1 ENO1 RPS7 NUDT5 BRD9 CCNI HOMER2 RHOA ARL4C ALDH3A1 GSK3B CPT1A CDC50A TMEM97 SRPRB PEAK1 SET HIPK2 HIP1 ELOVL1
ERC2 CALM2 MBNL1 LRP10 TPX2 GLG1 FLNA CEACAM6 KIAA1549 CCT4 EPC1 SLC31A1 DCBLD2 CACNA1D XPO4 TFRC RPS19 MIB1 TUFM SLC3A2 DPP9 PPP6C MLPH GMCL1 HNRNPUL1
PPIB TCF20 KIAA1328 WDFY3 DYNLL1 GPD2 RPS4X MAP4K4 RPL15 WDR45 EFR3A DNAJC22 BSG TMEM156 MYADM SEMA4G GOLIM4 FAT1 ICE1 SYT13 KDSR FTSJ3 ARHGAP18 ZNF281 CTSL
ITGB5 ERGIC2 UBE2M KTN1 P4HB FAM13B RPL23 PTP4A2 YIF1A RBFOX3 SUMF2 KIF16B S100A4 RPS23 MGAT5 GPATCH4 COQ10B EIF4G2 MYRF ABTB3 DAD1 LDHA N4BP2L2 GALNT1 HLA-E
GNB1 AP2S1 PDIA6 ELOVL6 ATL2 MYH10 VPS72 IGFBP3 PARK7 SCRN1 CINP MTCL1 ZC3H15 COL5A2 DNAJC10 SLC48A1 GSTP1 TIMM9 HCFC1 GPX2 GAPDH NUDC BUD23 SFTPA2 NEO1
CPLX2 UBL4A ZSCAN5A AURKA WNT7B PFN1 PDLIM5 TMED3 CBR4 SOX9 TOB1 ARF1 FOXP1 S100A10 PSMD1 HNRNPK NRIP1 POC1B RPL10A AKR1C3 S100A6 ZSWIM5 DMWD ZNF461 RPSA
PPP5C TSPAN15 PTGS2 TRIM28 SENP6 POLR2L TAGLN2 UGGT1 URGCP SERF2 RARB TUBA1A TNPO3 YAP1 C1RL RNASEH1 RNF115 PTPN11 KCNJ14 NPAS2 MLH3 RPLP0 CDK6 NQO1 COL4A2
SMOX EIF4G3 SMOC1 CCDC88A NCAPD2 RBM4B SERPINB1 LARP4B RPL32 SRGN BLTP2 RPLP1 VPS4B AGR2 YWHAB PTER P3H4 TNFSF15 HRNR KATNIP FKBP10 ALG3 SSR2 SLC35F5 CBX5
YME1L1 USP14 HSPD1 ARPC3 CAPZA1 PIK3CB KANK1 SCAMP3 SLC12A2 POTEF MUC5AC RDH11 RUSF1 RNF217 IGFBP4 GSPT1 BRI3BP CUEDC1 EIF2AK1 CHCHD2 STAU1 MRPS18B CKAP5 JMJD8 TMBIM6
CLPTM1 GIT1 TM9SF3 GNA11 TUBB RABL6 ANAPC16 PARP6 HSP90AB1 LPGAT1 CTSD NKIRAS2 VCAN RBM19 DHX57 ITM2B MED14 COASY PTMS RPL38 PA2G4 ZNF721 SANBR STX6 MRPL30

Down-regulated or lower (499):
AATF, ABCC1, ABCC2, ABCC3, ABCC4, ABHD3, ABL2, ACAP2, ACER3, ACTN1, ADAM10, ADAM9, ADGRV1, AFF1, AGAP1, AGFG1, AGTPBP1, AHI1, AHNAK, AHNAK2, AKAP12, AKAP13, AKR1C2, AKT3, ALCAM,
ANKS1A, ANO6, ANP32B, ANXA2, AP2B1, APP, ARB2A, ARFGEF2, ARHGAP35, ARHGAP5, ARID1B, ARID4B, ARIH1, ARL8B, ARRB1, ASAP1, ASH1L, ASPH, ASXL1, ATAD2B, ATN1, ATP11C, ATP2A2, ATP8B1, ATRN,
ATXN1, ATXN2, AUTS2, AVL9, AXL, BASP1, BCAS3, BDP1, BICC1, BICDL1, BLTP3B, BLVRB, BMPR1A, BMPR1B, BNIP3L, BPTF, BRAF, BRD10, BRWD1, C5, CA12, CAMK2G, CANX, CATSPERB, CBFA2T2,
CBFB, CBL, CCDC12, CCDC150, CCDC91, CD109, CDC27, CDC42BPB, CDK12, CDK19, CDS2, CELSR1, CENPF, CEP95, CERT1, CFH, CFLAR, CHD1L, CHD9, CHORDC1, CHPT1, CLINT1, CLIP1, CMIP, CMTM8,
CNNM2, COA1, CP, CPEB4, CRIM1, CRK, CSGALNACT1, CSNK2A2, CSTPP1, CTBP2, CTCF, CUX1, CYP4F3, CYRIB, DAPK1, DDX46, DENND4C, DGKD, DHX15, DIAPH2, DIP2B, DIP2C, DIS3L2, DNAAF9, DNAJC2,
DNAJC7, DOCK1, DOCK5, DSCAM, DSTN, DYNC1H1, EDARADD, EEF1D, EFNA5, EGFR, EHBP1, EIF2S3, EIF4B, ELF2, ELOF1, EP400, EPB41, EPB41L4A, ERBIN, ETF1, ETNK1, EVI5, EXT1, FAM222B, FANCI,
FARP2, FBN2, FBXL20, FBXW7, FCHSD2, FER, FGA, FGB, FGD6, FGG, FILIP1, FN1, FNBP1L, FNDC3B, FOSL1, FOXK2, FRK, GALNT2, GBE1, GCLC, GGNBP2, GMDS, GNAQ, GOLGA4, GPATCH8,
GPC6, GPCPD1, GRAMD1A, GRB10, GSE1, GSR, H2AZ2, HDAC8, HECTD1, HECTD4, HECW1, HIBCH, HKDC1, HLCS, HMGCS1, HP1BP3, ICE2, IDH1, IGF1R, IGF2BP3, IGSF11, IL6ST, IMMP2L, IMMT, ITCH,
JMJD1C, KANSL1, KIDINS220, KIF21A, KIF3C, KIFC3, KLHDC10, KLHL42, KMT2A, KMT2E, KPNA4, KSR1, KYNU, LAMB1, LARP1, LDLRAD4, LGALS12, LIMD1, LITAF, LLGL2, LMBR1, LMTK2, LPP, LRBA, LRMDA,
LRRFIP2, LTN1, MAGI3, MAN1A2, MAP1B, MAP2K4, MAP3K14, MAP3K20, MAP4, MAP4K3, MAP4K5, MAP7, MCU, MDN1, MED13L, MEGF9, METTL16, MGA, MICAL3, MKLN1, MLLT3, MLXIP, MMP24, MORF4L1, MRTFA,
MSI2, MTA3, MTFMT, MTHFD1L, MTUS1, MYLK, MYO1B, MYO1E, MYO9A, NAMPT, NAT10, NBEA, NBEAL1, NCOA3, NCOA6, NEDD4, NEDD4L, NEK7, NFAT5, NFE2L2, NFIA, NFX1, NINL, NIPSNAP2, NOP58,
NR1D2, NRP1, NT5C2, NTN4, NUAK2, NUFIP2, NUMB, NUP58, OGA, OLA1, PABPC1, PACS1, PALLD, PALS2, PAN3, PAPPA, PARD3, PARD3B, PCDH9, PCDHB16, PCED1B, PCM1, PCNX2, PCSK6, PDE3A,
PDE4B, PDE4D, PDE7A, PDE7B, PDE8A, PDIA3, PDPR, PDS5A, PDXDC1, PDXK, PHACTR4, PHKA2, PICALM, PIP4K2A, PKP4, PLAUR, PLCB1, PLD5, PLEKHA5, PLEKHA6, PLEKHA7, PLEKHH2, PLIN4, POLR2B, POU2F1,
PPP2CB, PPP2R2A, PPP2R2C, PPP2R5E, PPP6R2, PPP6R3, PRKAR1B, PRKCE, PRKCSH, PRKRIP1, PRPF6, PRRC2B, PSME4, PTGR1, PTK2, PTPN12, PTPN4, PTPRF, PTPRG, PTPRK, PUM2, PUS7, RAB10, RAB11FIP3, RABEP1,
RABGAP1, RALGAPA1, RAP1GAP2, RAPGEF1, RAPH1, RASA2, RASSF9, RBFOX2, RBM20, RBM39, RBM47, RBM5, RBM6, RBPMS, RERE, RHOBTB1, RHOT1, RHPN2, RIC8B, RIOK3, RNASE1, RNF130, RNF149, ROBO1, ROCK2,
RPL23A, RPL37A, RRAS2, RTN4, SAE1, SBF2, SBNO1, SCAI, SCMH1, SDCCAG8, SEC31A, SEMA3C, SEPTIN10, SETD5, SETDB1, SH3RF1, SHLD1, SHTN1, SIK3, SIPA1L3, SKIL, SLC25A16, SLC35F3, SLC36A4, SLC39A11,
SLC39A9, SLC4A4, SLC4A7, SLC7A5, SLCO3A1, SMAD3, SMC3, SMG5, SMG6, SND1, SPAG9, SPATS2, SPIDR, SPINT2, SPIRE1, SQSTM1, SREBF2, SRGAP1, SRRM2, SRSF4, STAT3, STIM1, STK24, STOX2, STRN,
STX8, SUCLG2, SYMPK, SYNE2, SYNRG, TADA2A, TAF1, TANC2, TASOR2, TASP1, TBC1D5, TBK1, TBL1XR1, TCF12, TCF7L2, TFCP2, TFPI, THOC2, THRAP3, THSD4, THSD7A, TJP1, TM4SF20, TMCC1, TMEM117,
TMEM164, TMOD3, TNPO1, TNS3, TP53, TP53I3, TRAF3, TRAPPC12, TRAPPC9, TRIM24, TRIO, TTC28, TUBD1, TXNRD1, UBAP1, UBAP2, UBE2G1, UBE2K, UBE2Q2, UBXN4, UEVLD, UNC13B, URI1, USP15, USP34,
USP36, USP53, UTY, VDAC2, VMP1, VPS13C, VPS54, WDR20, WWC1, WWOX, XRN2, YWHAQ, ZBTB20, ZC3H13, ZFAND3, ZFAND6, ZMIZ1, ZMYM2, ZNF146, ZNF169, ZNF609, ZNF638, ZNF652, ZSWIM6
